Organism: Mus musculus
Source: Enrichr library SysMyo Muscle Gene Sets
Set type: genes differentially expressed in disease samples or models against controls
Resource: http://sys-myo.rhcloud.com/

Down-regulated or lower (54):
- 9430091E24Rik (RIKEN cDNA 9430091E24 gene)
- Acot7 (acyl-CoA thioesterase 7)
- AI317395
- Ankrd39 (ankyrin repeat domain 39)
- BC048679 (cDNA sequence BC048679)
- Bdh1 (3-hydroxybutyrate dehydrogenase, type 1)
- Capn3 (calpain 3)
- Cd209a (CD209a antigen)
- Cd209d (CD209d antigen)
- Cd209f (CD209f antigen)
- Cyb5rl (cytochrome b5 reductase-like)
- Dcun1d2 (defective in cullin neddylation 1 domain containing 2)
- Epb41 (erythrocyte membrane protein band 4.1)
- Fads6 (fatty acid desaturase domain family, member 6)
- Fgd1 (FYVE, RhoGEF and PH domain containing 1)
- Fndc5 (fibronectin type III domain containing 5)
- Gdpd5 (glycerophosphodiester phosphodiesterase domain containing 5)
- Gm29650
- Kcnab1 (potassium voltage-gated channel, shaker-related subfamily, beta member 1)
- Kcnq4 (potassium voltage-gated channel, subfamily Q, member 4)
- Kif1c (kinesin family member 1C)
- Kif26a (kinesin family member 26A)
- Klf4 (Kruppel-like transcription factor 4 (gut))
- Lpin1 (lipin 1)
- Lrrc20 (leucine rich repeat containing 20)
- Lrrc24 (leucine rich repeat containing 24)
- Mvb12b (multivesicular body subunit 12B)
- Myhas (myosin heavy chain gene antisense RNA)
- Myl2 (myosin, light polypeptide 2, regulatory, cardiac, slow)
- Ncmap (noncompact myelin associated protein)
- Nr4a2 (nuclear receptor subfamily 4, group A, member 2)
- Nudt6 (nudix hydrolase 6)
- Obscn (obscurin, cytoskeletal calmodulin and titin-interacting RhoGEF)
- Osgin1 (oxidative stress induced growth inhibitor 1)
- Pla2g2d (phospholipase A2, group IID)
- Plin5 (perilipin 5)
- Pop1 (processing of precursor 1, ribonuclease P/MRP family, (S. cerevisiae))
- Rab12 (RAB12, member RAS oncogene family)
- Retnla (resistin like alpha)
- Retsat (retinol saturase (all trans retinol 13,14 reductase))
- Rfesd (Rieske (Fe-S) domain containing)
- Rhobtb2 (Rho-related BTB domain containing 2)
- Scarf1 (scavenger receptor class F, member 1)
- Slc25a20 (solute carrier family 25 (mitochondrial carnitine/acylcarnitine translocase), member 20)
- Slc27a1 (solute carrier family 27 (fatty acid transporter), member 1)
- Slc4a10 (solute carrier family 4, sodium bicarbonate cotransporter-like, member 10)
- Smad3 (SMAD family member 3)
- Sytl2 (synaptotagmin-like 2)
- Themis3 (thymocyte selection associated family member 3)
- Tnni1 (troponin I, skeletal, slow 1)
- Txnl4a (thioredoxin-like 4A)
- Ubxn2a (UBX domain protein 2A)
- Wnt9a (WNT family member 9A)
- Zfand3 (zinc finger, AN1-type domain 3)

Gene list: MGS766 Murine age12wk quad Mbnl1 KO v WT GSE14691
Study: GSE14691
